Organism: Mus musculus
Source: Enrichr library Gene Perturbations from GEO
Set type: genes differentially expressed after knockdown, knockout, mutation or overexpression of the named gene
Resource: http://www.ncbi.nlm.nih.gov/geo/

Up-regulated or higher (340):
Cxcl11, Nyap1, C030014O09Rik, Ldoc1, Cox8b, Or5g23, Drgx, Actl7a, Serpina3f, H2-T13, Aqp3, 5830428M24Rik, Lhfpl2, Iglc3, Ankrd1, 5033417F24Rik, Knstrn, 2210418O10Rik, Kplce, Mmp8, Hmmr, Trim54, Arg2, Inpp5j, Tmem156,
Epdr1, Ccnb1, Sult3a2, Or5j1, Retnlg, Ccn5, 9630055L06Rik, Asphd1, Clec4d, Magea6, Cdkn3, Loxl4, Myh7, Or4n4, LOC382693, Lpar2, Iglv1, Lbx1, Prc1, Edn2, Ugt1a9, Sgo2a, Kiss1, Slitrk5, Aldh3b2,
Ighv1-54, Cst7, Zfp831, Hes1, Duox2, 4930445E18Rik, Actl11, 9630030I15Rik, Apoa4, Tm4sf5, Cidea, Zfp202, Mcm2, Kcnk4, Pgam2, Evx2, Or1b1, Radx, S1pr5, Or4p19, Pdgfb, Syt6, Ifi27l2b, Mmp7, F3,
Sp5, Il1rn, Atp2b2, Fbp2, Ly6d, Mki67, Aldh3b3, Epgn, Zc3h12d, Fcmr, Pbk, Lamb3, Bsnd, Bbs1, Tbc1d24, Amer2, Krt79, Bcl2l14, Tmem59l, S100a8, Or4b1c, Gm15246, Or52b1, Itgam, Ccdc120,
Ephb1, Gm15708, Tcap, Cidec, Ncan, Dmrt2, 9330102E08Rik, Or55b10, Ipcef1, 9330159N05Rik, Septin14, Popdc2, Prr23a3, Serpina11, Or2t6, Ighv1-47, Or10v1, Fam221a, Ccnd1, E2f2, 4932407I05, Srl, Myh6, Vil1, Phlda2,
Il1b, Fshr, Six4, Zfp677, Chrm4, Ncapg, Fpr2, A430068E04Rik, Rpl3l, Ttll11, H1f3, Igkv14-111, Gm3893, Six6, Bmp8b, Tectb, 4921504A21Rik, Itgb1bp2, Carns1, Bmper, Or4c110, Cip2a, Igkv10-96, Gnat1, Tor3a,
LOC102639780, Enc1, Hrc, Cacng1, 9430027B09Rik, Gm8267, Mtnr1a, Ms4a1, Csprs, Pla2g7, Lct, Igkv9-120, Cfap74, Zfp641, Cxcr5, Tmprss4, Pimreg, Foxb1, Slc6a4, Smok2a, Cldn34b2, Kntc1, Cxcl13, Mtmr11, Or6z3,
Cgref1, Il6, Krt6a, Csf2rb2, Myl3, 1700001J11Rik, Tnfrsf13c, 1500026H17Rik, Igkv4-59, BC064078, Tnfsf15, Ren1, Klrg1, Vmn1r56, Gpr146, Depdc1b, Or13g1, Klra15, Per3, Tnni3, Ncaph, Cd96, Ckap2, Kcnn3, Cfap90,
Ccna2, Rasal1, Or6c213, C730045O03Rik, Csmd2os, Airim, Cav3, Ccne1, Rtn4rl2, Psg17, Acot2, C330018A13Rik, Or52m1, Aph1c, Steap1, Sncg, D130017N08Rik, Plk2, Fabp3, Actg1, Megf10, Ckap2l, Cenpf, G0s2, Tmem35a,
4930539C22Rik, Myom2, V165-D-J-C mu, Hrh1, Clec5a, Vmn1r89, Nab2, Cend1, Mb, 6330437I11Rik, Cdc20, Acot6, 6530403M18Rik, Inhbe, Spag5, A430110M15Rik, Gm38404, Tas2r102, Sgcz, Akr1c18, Pcdhb18, Mogat1, Trim68, Nr4a1, Dbp,
Lepr, Adamdec1, Klf17, Fcrl5, Ren2, B4galt3, Csf2rb, Rnf225, Ighv1-77, 1700109H08Rik, H2-Ab1, Or8k28, Coro1c, S100a9, Plk1, Sirpb1b, Lce1f, Galp, Tmem74bos, Trim60, Igh-V7183, Fmr1nb, Cox6a2, Foxl2, Dnajb8,
Prf1, 4931408D14Rik, 4921508D12Rik, Pkp1, Adra2a, Csf3r, Actn2, Ddias, Yy2, Mybpc3, A330032P22Rik, Jchain, Gm5148, Duoxa2, Bbs12, Pygm, Csdc2, Spdef, Hao2, Or8k53, Clec4e, Ankle1, Or52e19b, Erv3, Rgs1,
Slc41a2, 2410003L11Rik, Clhc1, Or8g27, Gm9615, 0610039H22Rik, Igkv4-53, Chrdl2, Clic5, Igkv6-14, Cysltr1, Or5k1b, 4930535E02Rik, 4930444K16Rik, St8sia2, U90926, AI854703, Msl3l2, Aqp6, Mefv, Padi3, Igkv3-4, Lncbate1, Angptl8, Cyp3a44,
Adamts4, Alad, Igkv1-117, A1bg, BC107364, Myl2, 1700123K08Rik, Mab21l4, 1700016D18Rik, Cnr1, Cdk5r2, Tpx2, Or10u3, Ckmt2, Prl5a1

Down-regulated or lower (260):
Sult2a5, Clec2h, Btnl10, Or7a40, C730036E19Rik, Mt1, Ssxb1, D18ERTD232E, 6030422H21Rik, Or5d39, Ttc9b, Dipk1c, Coq8a, Gm15688, LOC102640932, 1110035E04Rik, Tbx19, Rnf207, Ccnb1ip1, Atp6v0d2, 9430047G12Rik, Neurod6, Or7g20, Capn11, 1700022A21Rik,
Gsta2, Cyp26a1, C730002L08Rik, Brsk2, Ifnk, Cacna2d4, Igf2bp3, Togaram2, E130006D01Rik, A430110C17Rik, Piga, Mmp1a, Cyp7a1, Or7a42, Igkv4-57-1, Cdkn1a, Elk1, Il17c, Jph3, Trp53inp1, 4930565N06Rik, 2210411G17Rik, Sptssb, Colq, Syvn1,
Krtap13, Or9g4, Or1e31, Mettl4-ps1, Zfp239, Tns4, Cimip2a, BC089491, Atg13, Adam11, Ace2, Tff3, Sult1e1, Ddit4, Or9s27, 9530013L04Rik, Oog1, Ptgds, BC023202, Phyhip, Omd, A330035P11Rik, Hsd3b5, Cry1, Hsd3b6,
Itga10, Aire, Or9s15, Ssxb2, Or6c5c, AF366264, Or5p55, Or52h7, Or10g9, Vmn1r83, Herpud1, Reg1, Mup5, Elfn1, Spred3, Upk3b, Ppp1r36, Or7g33, Ddit3, Gpr6, Ankdd1b, Cyp2b23, Cabp1, Pde6h, Neurod1,
Slitrk4, Rgs13, Upp2, Aqp5, Ppp1r3b, A130072N09Rik, Myl7, Asb5, Guca1a, Npbwr1, Scn2a, Sult5a1, Gck, Trpc6, Mpp4, Tlx2, Or4p20, Nat8f5, Sprr1b, Ca9, 2900064F13Rik, Or4p21, D330005C11Rik, Msln, Hells,
Or2a52, Orc1, Lefty2, Or1n1, Usp17le, A730018C14Rik, Or4c120, 4930500G05Rik, Ptgfr, Pof1b, 2810474C18Rik, Elovl3, B130016D09Rik, Or2p2, Il1r1, D130076A03Rik, 5730403I07Rik, Fam107a, Pde6c, LOC269472, Tsc22d3, Fbn2, Catsperg1, Hyou1, Prl8a6,
Ca1, Or7e173, Igfbp6, Gm11412, Nupr2, Vasn, Sptlc3, Rassf9, Zcchc18, Dmrta2, Asxl3, Cfd, Pla2g10, Kif18b, Defb41, Sertad4, Ankrd63, Vit, Snph, Jsrp1, Tigd5, Mtss2, Orm3, Mvd, 5031410I06Rik,
Sult2a6, 9130227L01Rik, Cd70, Phlda1, Cyp2b10, Adra2c, Cdr1os, Chac1, Serpinb1a, 2610206C17Rik, 4930522O17Rik, Crabp1, Tead4, Hamp2, Gm19522, Creld2, Ptprh, Arrdc2, Aqp8, Rgs16, Or4c124, Kap, T2, Slc18a3, Cmtm2b,
Mmp25, E030003E18Rik, Vwa5b1, Enox1, A330093E20Rik, Mia, A830092H15Rik, Gm5134, Mrgprb5, Sdf2l1, Phkg1, Sp2, Lcn3, Tasl2, Sult2a7, Raet1a, AI839979, Sel1l2, Sult1d1, Noxred1, Lmtk3, C130024J02Rik, Or52n5, Ager, Tnfsf11,
Mixl1, Slc6a19os, Gfpt1, 2900056L01Rik, Adgrf2, Oprd1, Tmem72, Entpd7, Pcdha4, Gpbar1, Mt2, Bcl2l15, Tmem247, Or2at4, D430041D05Rik, Mcpt8, Kcnj12, Dnajb9, Semg1, A230101C19Rik, D430022A14Rik, Or4e1, Hspa5, Trgv1, Ip6k2,
Or2r11, Derl3, Sult2a3, B230104C14Rik, AI848285, Prl3d2, Npas1, Chrna5, Manf, Atcay

Set: Akt1 knockout mouse GSE39699 sample 1976
Study: GSE39699
